Nearby enhancers altered group genes, PMC6063898 (Table1)
Homo sapiens, Enrichr library Table Mining of CRISPR Studies

Study: PMC6063898
Set type: hits from tables of published CRISPR screens

Genes (10):
ACTL8, BHLHA9, GALNT17, MAP3K21, MGMT, PGBDF, SORCS3, ST18, TTR, WDFY4
